Organism: Homo sapiens
Source: Harmonizome dataset Carcinogenome Chemical Perturbation Carcinogenicity Signatures
Set type: small molecule perturbation
Association: gene-small molecule perturbation associations by differential expression of gene following small molecule perturbation
Measurement: gene expression by L1000 assay

Increased expression (17):
RELB, CARMIL1, NUDT9, PPARG, CXCR4, GPATCH8, MYLK, UBQLN2, MLLT11, NOL3, CYCS, CHN1, JADE1, MAP7, TSPAN6, GSTZ1, MCUB

Decreased expression (19):
- LDHD (lactate dehydrogenase D)
- TRIB3 (tribbles pseudokinase 3)
- SLC7A5 (solute carrier family 7 member 5)
- ST6GALNAC2 (ST6 N-acetylgalactosaminide alpha-2,6-sialyltransferase 2)
- GNAS (GNAS complex locus)
- CD320 (CD320 molecule)
- DNM1L (dynamin 1L)
- UBE3C (ubiquitin protein ligase E3C)
- ZNF586 (zinc finger protein 586)
- DERA (deoxyribose-phosphate aldolase)
- CCNB2 (cyclin B2)
- IARS2 (isoleucyl-tRNA synthetase 2, mitochondrial)
- FASTKD5 (FASTK mitochondrial RNA regulator 5)
- CDC20 (cell division cycle 20)
- STX4 (syntaxin 4)
- BMP4 (bone morphogenetic protein 4)
- OXA1L (OXA1L mitochondrial inner membrane insertase)
- IDH1 (isocitrate dehydrogenase (NADP(+)) 1)
- NT5DC3 (5'-nucleotidase domain containing 3)

Gene list: CRCGN014_HEPG2_24H:L22
o-nitrotoluene 40.4 um perturbation at 24 h in HEPG2 (Carcinogenome)
